BE-29-DG26_0.1uM
Homo sapiens, Harmonizome dataset NIBR DRUG-seq U2OS MoA Box Gene Expression Profiles

Dose=0.1uM, Varespladib, Secretory Phospholipase A2 (sPLA2) Inhibitors targeting PLA2G1B, PLA2G2A, PLA2G5, PLA2G2D, PLA2G2E, PLA2G7, PLA2G6, PLA2R1, PLA2G3, PLA2G12A, PLA2G12B, PLA2G4F, PLA2G2C (Novartis, 155815)

Link: https://pubchem.ncbi.nlm.nih.gov/compound/155815
Set type: drug perturbation
Association: gene-drug perturbation associations by differential expression of gene following drug perturbation
Measurement: gene expression by RNA-seq

Increased expression (1):
SLC6A3
